CPC014 SKB 24H-15-delta prostaglandin j2-10.0
Homo sapiens, Enrichr library LINCS L1000 Chem Pert

Set type: genes differentially expressed after treatment with a drug or compound
Resource: https://clue.io/

Up-regulated or higher (68):
- AAGAB (alpha and gamma adaptin binding protein)
- ABCA5 (ATP binding cassette subfamily A member 5)
- ALDOB (aldolase, fructose-bisphosphate B)
- AMZ2 (archaelysin family metallopeptidase 2)
- ANXA11 (annexin A11)
- ANXA2P1 (annexin A2 pseudogene 1)
- APBB2 (amyloid beta precursor protein binding family B member 2)
- APC2 (APC regulator of Wnt signaling pathway 2)
- APOC4 (apolipoprotein C4)
- AQP5 (aquaporin 5)
- B3GALT1 (beta-1,3-galactosyltransferase 1)
- BBX (BBX high mobility group box domain containing)
- BDH2 (3-hydroxybutyrate dehydrogenase 2)
- BLZF1 (basic leucine zipper nuclear factor 1)
- BNC2 (basonuclin zinc finger protein 2)
- BRCA2 (BRCA2 DNA repair associated)
- BTBD7 (BTB domain containing 7)
- C6orf62 (chromosome 6 open reading frame 62)
- CACFD1 (calcium channel flower domain containing 1)
- CANT1 (calcium activated nucleotidase 1)
- CCHCR1 (coiled-coil alpha-helical rod protein 1)
- CCND1 (cyclin D1)
- CEACAM7 (CEA cell adhesion molecule 7)
- CELSR3 (cadherin EGF LAG seven-pass G-type receptor 3)
- CFAP410 (cilia and flagella associated protein 410)
- CHD3 (chromodomain helicase DNA binding protein 3)
- CLEC4M (C-type lectin domain family 4 member M)
- DAG1 (dystroglycan 1)
- DDX4 (DEAD-box helicase 4)
- DEXI (Dexi homolog)
- DIAPH2-AS1 (DIAPH2 antisense RNA 1)
- DYNC1LI1 (dynein cytoplasmic 1 light intermediate chain 1)
- EHD1 (EH domain containing 1)
- ERAP1 (endoplasmic reticulum aminopeptidase 1)
- ERGIC3 (ERGIC and golgi 3)
- F13B (coagulation factor XIII B chain)
- FAM149B1 (family with sequence similarity 149 member B1)
- GNA11 (G protein subunit alpha 11)
- GOLGA2 (golgin A2)
- GRN (granulin precursor)
- GSDME (gasdermin E)
- GYG2 (glycogenin 2)
- GYPA (glycophorin A (MNS blood group))
- H2BC12 (H2B clustered histone 12)
- HADHB (hydroxyacyl-CoA dehydrogenase trifunctional multienzyme complex subunit beta)
- HEG1 (heart development protein with EGF like domains 1)
- HSPH1 (heat shock protein family H (Hsp110) member 1)
- IGHM (immunoglobulin heavy constant mu)
- INF2 (inverted formin 2)
- IQGAP1 (IQ motif containing GTPase activating protein 1)
- LYRM1 (LYR motif containing 1)
- MCOLN1 (mucolipin TRP cation channel 1)
- MELK (maternal embryonic leucine zipper kinase)
- NPC1 (NPC intracellular cholesterol transporter 1)
- NRL (neural retina leucine zipper)
- PHGDH (phosphoglycerate dehydrogenase)
- PMM2 (phosphomannomutase 2)
- PRB1 (proline rich protein BstNI subfamily 1)
- PTK2B (protein tyrosine kinase 2 beta)
- RAB11FIP2 (RAB11 family interacting protein 2)
- RAB27A (RAB27A, member RAS oncogene family)
- RALGDS (ral guanine nucleotide dissociation stimulator)
- RPP38 (ribonuclease P/MRP subunit p38)
- SBSPON (somatomedin B and thrombospondin type 1 domain containing)
- SDHB (succinate dehydrogenase complex iron sulfur subunit B)
- SLC35F6 (solute carrier family 35 member F6)
- SYNGR3 (synaptogyrin 3)
- TMEM258 (transmembrane protein 258)

Down-regulated or lower (84):
ABI2, ACO2, ALCAM, ALDH7A1, ATG4A, ATP6V0A1, AURKA, BCLAF1, CCDC30, CCL8, CD24, CDC45, CHIC2, CIAPIN1, CNOT3, COPS7B, COPS8, CPSF7, CRYZ, CUL9, CWH43, CYP51A1, DENND2D, DMRT1, DPT,
DTNA, EBP, EDA2R, GABBR2, GMFB, GMNN, GRK6, GRM4, HUNK, HUS1, IDUA, IFT122, IKBKB, IKBKE, IL1R1, IMPDH1, ISG20, ITGBL1, KDM6A, KIFBP, KIR3DL1, KLHL20, KLK2, LAMB4, LILRB2,
LPCAT4, MAPKBP1, MEAK7, NAV2, NCKAP1, NPAS1, NPEPL1, NPR1, NR2E3, NRCAM, NRXN2, OPRM1, PKLR, PLEKHH3, PLP1, PLXNA1, PYCR3, REEP4, RGS5, RPA1, RPL18, RREB1, SIKE1, SLC22A1, SLC26A1,
SLC38A6, SLC3A2, SSTR3, SYNRG, TBC1D1, TCERG1, TCF3, TEFM, TMT1A
